Gene list: AB-10-RE65_10uM
Species: Homo sapiens
Database: Harmonizome dataset NIBR DRUG-seq U2OS MoA Box Gene Expression Profiles
Description: Dose=10uM, 3-Hydroxy-4-[6-[methyl-(2,2,6,6-tetramethylpiperidin-4-yl)amino]pyridazin-3-yl]benzonitrile, splicing modulator targeting RNU1-4, SNRPC, RNU1-3, RNU1-2, RNU1-1 (Novartis, 136253042)
Link: https://pubchem.ncbi.nlm.nih.gov/compound/136253042
Set type: drug perturbation
Association: gene-drug perturbation associations by differential expression of gene following drug perturbation
Measurement: gene expression by RNA-seq

Increased expression (82):
RCC1 TMEM208 SNU13 NNMT RPL41 EIF4EBP1 SYTL3 ATAD3B ZNF593 VAPA FAU TAF4B RPL18A NME1 KCNMA1 YDJC PHB2 SLC16A9 SLC3A2 NUPR1 TAGLN ABHD14A-ACY1 PES1 RUVBL2 SLC48A1
ZNHIT1 KRT17 TM4SF1 TMEM9 RPL37A KRT18 TMEM147 APRT KISS1 FES MRPL36 NOP53 TRIB3 SLC1A5 ATP6V0B TMEM52B SLC25A21 RPL28 EIF2S3 SRMS SHMT2 TRAP1 NHP2 LAMTOR2 LAYN
PHLDA2 RPS5 TIMMDC1 CEBPB PPIF BCS1L SCO2 SNRPD2 UPP1 PSMB3 NSUN5 SAA2 RPL23 GDF15 RPLP2 DNAJC6 TRIM47 RPS15 DDIT4 PHC2 SLC25A19 WDR46 POLR2I KRT81 RPS2
GPX1 SSR4 BUD31 CCNE1 ZFAND2A POLR2L IMPDH2

Decreased expression (108):
- FBL (fibrillarin rRNA 2'-O-methyltransferase)
- USP5 (ubiquitin specific peptidase 5)
- NDUFA7 (NADH:ubiquinone oxidoreductase subunit A7)
- DHRS2 (dehydrogenase/reductase 2)
- PITPNB (phosphatidylinositol transfer protein beta)
- ZCCHC17 (zinc finger CCHC-type containing 17)
- PSMB1 (proteasome 20S subunit beta 1)
- HCFC1R1 (host cell factor C1 regulator 1)
- ANXA11 (annexin A11)
- CNFN (cornifelin)
- JTB (jumping translocation breakpoint)
- UBL4A (ubiquitin like 4A)
- HDAC5 (histone deacetylase 5)
- PRKDC (protein kinase, DNA-activated, catalytic subunit)
- RPL32 (ribosomal protein L32)
- FHL2 (four and a half LIM domains 2)
- P4HA2 (prolyl 4-hydroxylase subunit alpha 2)
- UBAP2L (ubiquitin associated protein 2 like)
- LCMT1 (leucine carboxyl methyltransferase 1)
- CCDC3 (coiled-coil domain containing 3)
- XRN2 (5'-3' exoribonuclease 2)
- ASAP1 (ArfGAP with SH3 domain, ankyrin repeat and PH domain 1)
- CDCA4 (cell division cycle associated 4)
- ID1 (inhibitor of DNA binding 1)
- PEPD (peptidase D)
- STRN4 (striatin 4)
- HIKESHI (heat shock protein nuclear import factor hikeshi)
- FBXO9 (F-box protein 9)
- HSPA1A (heat shock protein family A (Hsp70) member 1A)
- APLP2 (amyloid beta precursor like protein 2)
- PHF19 (PHD finger protein 19)
- CYCS (cytochrome c, somatic)
- MMS19 (MMS19 cytosolic iron-sulfur assembly component)
- CYB5B (cytochrome b5 type B)
- DENND5A (DENN domain containing 5A)
- DDAH2 (DDAH family member 2, ADMA-independent)
- FAM3A (FAM3 metabolism regulating signaling molecule A)
- SERPINE1 (serpin family E member 1)
- EXOC3 (exocyst complex component 3)
- KIF20A (kinesin family member 20A)
- ANXA5 (annexin A5)
- TNS3 (tensin 3)
- PDXK (pyridoxal kinase)
- KNSTRN (kinetochore localized astrin (SPAG5) binding protein)
- ASIC1 (acid sensing ion channel subunit 1)
- CHAMP1 (chromosome alignment maintaining phosphoprotein 1)
- ANXA6 (annexin A6)
- CDC25B (cell division cycle 25B)
- RNF26 (ring finger protein 26)
- TMED10 (transmembrane p24 trafficking protein 10)
- RPN2 (ribophorin II)
- DENND1A (DENN domain containing 1A)
- GSN (gelsolin)
- PIF1 (PIF1 5'-to-3' DNA helicase)
- PIGU (phosphatidylinositol glycan anchor biosynthesis class U)
- UQCRC2 (ubiquinol-cytochrome c reductase core protein 2)
- CENPF (centromere protein F)
- GPC1 (glypican 1)
- KRT75 (keratin 75)
- FLNC (filamin C)
- NISCH (nischarin)
- MKLN1 (muskelin 1)
- CCDC167 (coiled-coil domain containing 167)
- CINP (cyclin dependent kinase 2 interacting protein)
- ARHGEF40 (Rho guanine nucleotide exchange factor 40)
- STAT1 (signal transducer and activator of transcription 1)
- SLC67A1 (solute carrier family 67 member 1)
- ANKHD1-EIF4EBP3 (ANKHD1-EIF4EBP3 readthrough)
- LOXL4 (lysyl oxidase like 4)
- NES (nestin)
- DEXI (Dexi homolog)
- CRMP1 (collapsin response mediator protein 1)
- MBLAC1 (metallo-beta-lactamase domain containing 1)
- COG1 (component of oligomeric golgi complex 1)
- SEC22A (SEC22 homolog A, vesicle trafficking protein)
- MFAP2 (microfibril associated protein 2)
- TMEM165 (transmembrane protein 165)
- BOLA1 (bolA family member 1)
- SLC6A4 (solute carrier family 6 member 4)
- ZNF580 (zinc finger protein 580)
- MN1 (MN1 proto-oncogene, transcriptional regulator)
- SNAP23 (synaptosome associated protein 23)
- RANBP1 (RAN binding protein 1)
- CDKN3 (cyclin dependent kinase inhibitor 3)
- PIEZO1 (piezo type mechanosensitive ion channel component 1 (Er blood group))
- MYH10 (myosin heavy chain 10)
- RRM2 (ribonucleotide reductase regulatory subunit M2)
- TIPE1 (TNF alpha induced protein 8 like 1)
- PDS5B (PDS5 cohesin associated factor B)
- VPS41 (VPS41 subunit of HOPS complex)
- RCOR3 (REST corepressor 3)
- PPP3CA (protein phosphatase 3 catalytic subunit alpha)
- PTMS (parathymosin)
- RING1 (ring finger protein 1)
- ADD1 (adducin 1)
- PIGC (phosphatidylinositol glycan anchor biosynthesis class C)
- COX7A2 (cytochrome c oxidase subunit 7A2)
- RHOB (ras homolog family member B)
- DDB2 (damage specific DNA binding protein 2)
- IMMP1L (inner mitochondrial membrane peptidase subunit 1)
- MPRIP (myosin phosphatase Rho interacting protein)
- TUBGCP2 (tubulin gamma complex component 2)
- CDPF1 (cysteine rich DPF motif domain containing 1)
- TUSC2 (tumor suppressor 2, mitochondrial calcium regulator)
- DCAF16 (DDB1 and CUL4 associated factor 16)
- DDX50 (DExD-box helicase 50)
- TMEM126A (transmembrane protein 126A)
- COL16A1 (collagen type XVI alpha 1 chain)
